CRCGN009_HEPG2_24H:E09
Homo sapiens, Harmonizome dataset Carcinogenome Chemical Perturbation Carcinogenicity Signatures

o,o-diethyl o-(4-nitrophenyl) thiophosphate 5.31 um perturbation at 24 h in HEPG2 (Carcinogenome)

Set type: small molecule perturbation
Association: gene-small molecule perturbation associations by differential expression of gene following small molecule perturbation
Measurement: gene expression by L1000 assay

Increased expression (30):
ABCC5 PLS1 MAP7 MAMLD1 UBQLN2 MOK P4HTM IKBKE PRR15L MYLK LPAR2 LCN2 JADE2 TBC1D10C PPARG RPL39L DYRK3 DIPK1A ST3GAL5 ZNF589 PACSIN3 DCUN1D4 TIPARP IKZF1 TRIM13
SORBS3 CYCS ISOC1 DNMT3A GPER1

Decreased expression (30):
- ST6GALNAC2 (ST6 N-acetylgalactosaminide alpha-2,6-sialyltransferase 2)
- HERPUD1 (homocysteine inducible ER protein with ubiquitin like domain 1)
- TUBB6 (tubulin beta 6 class V)
- IARS2 (isoleucyl-tRNA synthetase 2, mitochondrial)
- PPP2R3C (protein phosphatase 2 regulatory subunit B''gamma)
- VAT1 (vesicle amine transport 1)
- SLC35F2 (solute carrier family 35 member F2)
- LOC124907782 (dual specificity protein phosphatase 22)
- C2CD5 (C2 calcium dependent domain containing 5)
- OXA1L (OXA1L mitochondrial inner membrane insertase)
- MAP4K4 (mitogen-activated protein kinase kinase kinase kinase 4)
- DHRS7 (dehydrogenase/reductase 7)
- FBXL12 (F-box and leucine rich repeat protein 12)
- PCNA (proliferating cell nuclear antigen)
- CD58 (CD58 molecule)
- GNAS (GNAS complex locus)
- ITFG1 (integrin alpha FG-GAP repeat containing 1)
- CCDC92 (coiled-coil domain containing 92)
- GLOD4 (glyoxalase domain containing 4)
- ARID5B (AT-rich interaction domain 5B)
- TLR4 (toll like receptor 4)
- CDKN1B (cyclin dependent kinase inhibitor 1B)
- TP53BP2 (tumor protein p53 binding protein 2)
- FIS1 (fission, mitochondrial 1)
- PSMB8 (proteasome 20S subunit beta 8)
- ZW10 (zw10 kinetochore protein)
- HEATR1 (HEAT repeat containing 1)
- EGF (epidermal growth factor)
- RPS5 (ribosomal protein S5)
- ZNF586 (zinc finger protein 586)
